Organism: Homo sapiens
Source: Harmonizome dataset LINCS L1000 CMAP Chemical Perturbation Consensus Signatures
Set type: small molecule perturbation
Association: gene-small molecule associations by differential expression of gene following small molecule perturbation
Measurement: gene expression by L1000 assay

Increased expression (7):
EPHB2, RPS4Y1, UBQLN2, CASP10, ZMYM2, SKP1, MPHOSPH8

Decreased expression (4):
- DFFA (DNA fragmentation factor subunit alpha)
- RARS1 (arginyl-tRNA synthetase 1)
- DAZL (deleted in azoospermia like)
- E2F2 (E2F transcription factor 2)

Gene list: chlormadinone
